Digitoxin_NCI-H661
Homo sapiens, Harmonizome dataset Tahoe Therapeutics Tahoe 100M Perturbation Atlas

Digitoxin perturbation in NCI-H661 cell line (Tahoe Therapeutics)

Set type: drug perturbation
Association: gene-drug perturbation associations by differential expression of gene following drug perturbation
Measurement: gene expression by RNA-seq

Increased expression (100):
HSP90AB1, THBS1, HSP90B1, HSPD1, PABPC1, HSPA5, ADAM9, HNRNPU, PRKDC, PEG10, PDIA3, TSC22D2, COL3A1, HNRNPA2B1, ITGB1, POTEF, COL5A2, CALR, NPM1, TRIO, KDM3A, TMSB4X, EMP1, SPAG9, HNRNPA1,
CCT5, VIM, ANXA2, ZFAND3, HNRNPC, DST, RYBP, RAD21, EEF1A1, FAM171B, APP, NAMPT, STAG2, ACTN4, RBM39, YWHAE, EIF4G2, HMGB2, MB21D2, CDC73, UBC, HSP90AA1, ATP5F1B, MATR3, QKI,
HNRNPM, HDAC9, SLC2A3, ECT2, COL1A2, CANX, USP9X, STRN3, ANXA1, HNRNPH3, EEF2, UPP1, PPP4R1, MEMO1, HNRNPDL, ANLN, TPX2, PDIA4, FNDC3B, IGF2BP3, ANP32A, SF3B1, ELF2, YAP1, PRKCI,
KIF5B, ZNF217, CAMTA1, FBL, LDHA, IQGAP1, CXADR, MMP1, CALU, YBX1, ATP2A2, RHEB, YWHAZ, CCT6A, SUPT5H, SYNE2, KDM6A, SPTBN1, PCBP2, UBR5, TBC1D12, CTNNB1, BRD2, BRD4, KIF1B

Decreased expression (100):
IMMP2L, CDH10, TMSB10, ERBB4, PCLO, CADM2, PTMA, CTNNA2, RPS8, CTNNA3, PCDH9, RAD51B, NPR2, HCN1, LRRC4C, HS3ST5, RBMS3, NCAM2, HSPA1A, GPC3, GALNTL6, CDH19, RPS12, NTM, TPT1,
ROBO1, PLEKHG1, RPS21, ZFPM2, RPL35A, RPLP2, RSRC2, GULP1, DOCK5, RPLP1, ARL13B, BACH2, PARD3B, ADGRV1, USP34, GBE1, RPS19, NEBL, LOC102724023, PCDH7, TENM3, RPL26, RPS3, CXCL8, TAS2R14,
GPHN, GPBP1, PRELID2, SLC38A1, KCTD16, ADGRL3, FST, CDH6, ZC3H12B, RPL36A, RPS6, PDSS2, RPS16, SMYD3, RPL9, PRRC2C, NHSL1, MRPS30, ZC3H15, N4BP2L2, CNRIP1, TRIM2, RAB7A, ZNF385D, FOXP2,
ARHGAP15, MEF2C, ATXN1, RALGAPA1, CDC42BPA, RPS13, LPIN2, EIF4G3, SYT1, OSBPL6, RPL36, CDK13, S100A9, BCAS3, ATP5F1E, SCAF11, MDN1, TMTC2, NOP58, HIVEP2, AKAP9, SIPA1L3, CSMD3, RAPGEF2, MINDY2
